Organism: Homo sapiens
Source: Harmonizome dataset LINCS L1000 CMAP CRISPR Knockout Consensus Signatures
Set type: gene perturbation
Association: gene-gene associations by differential expression of gene A following perturbation of gene B
Measurement: gene expression by L1000 assay

Increased expression (249):
USP7 GNAS ARID4A CLIC5 GLOD4 SNX11 MRPS16 GGH MOXD1 CHPT1 OXTR LAGE3 FOXG1 FABP1 LMO3 NRN1 GAPDH PMEPA1 PRKCA ATP5F1E PRAME TNNC1 EIF1AY KRT20 DDX11
MSLN FOLR1 PDGFC NSG1 ATRAID SMAD2 POLR2I CDH3 UGT2B17 ISG20 PUF60 MLF1 LAPTM5 PNMA8A MEF2C RGS10 EDN3 IKBKE ST14 SRPX ATP5MC2 CTSZ SFTPA2 SELENOW THYN1
DCHS1 CDH17 LTBP1 ACYP2 GYPC MYH10 HIGD2A PLEKHB1 UBE2E3 PRSS8 SOX11 APH1A VSIG4 SPCS1 DMAC2L GTF2H5 IFITM1 TOX ESD SFTPD TIMM9 ISG15 STAP2 HERC6 BABAM2
LINC00623 HSBP1 ROBO1 TRPS1 SPOCK2 CLEC2B CD55 SATB2 PLAAT1 F2RL1 MRPS28 LEF1 PRR16 CEMIP MRPL23 MSX1 LYPD1 IFRD2 NDUFC1 SI TYRP1 CD163 SMARCD3 GMFG SORL1
MYH11 DEFA5 TFPT MT1F MYO6 DIRAS3 RAG1 SCGB1A1 ARHGEF6 AP1S2 EDEM2 CDC42 UQCRH AQP4 P3H4 MAP2K6 CCNG1 MDK IGFBP2 LRRN3 XPNPEP1 SLC26A2 KRCC1 TMEM100 MANF
COX6B1 GIMAP6 HS3ST3A1 MAGEA3 POU4F1 TRIM36 RPS4Y1 MYH7B MED28 FABP7 RSL1D1 RCN2 PEX2 CSF1R OAS1 LRRC17 SNCA CYP4B1 POSTN GPA33 ATP5F1C MT1HL1 SIRT3 GAP43 SV2A
OTULINL EMP2 PITX3 ARHGAP15 WT1 DPYSL3 ZIC1 MRPL20 CEACAM7 CSGALNACT1 SULT1A1 RMDN1 CD1D FLI1 CSPG5 PLPP2 RPL36 POPDC3 SRR MRPL33 LGALS4 NVL ATP6V0E2 PMP2 ATP10B
MRPL17 GNG5 PIGP MEP1A LCMT1 RPRD1A LRIG1 GABRB1 VDAC2 HOMER1 ARG2 PTDSS1 DSCC1 ZC2HC1A PTPRZ1 WTAP AURKB GPM6A CD52 BRINP3 RPL36AL SLC39A4 TNFRSF17 SULT1A2 SEMA3E
COCH RNFT2 MMADHC TLK1 DCX SUCLG2 RPS5 SPAST VAPB TMEM186 SRRD YWHAZ FNTA DOK5 MAP3K7CL MYL6B RRS1 SCG5 PPP1CB MAGEA12 MTMR11 RGS20 CTSB ACTG2 BCAT1
CLCA1 A2M NELL2 KLHDC8A MRPL19 METTL5 MOB4 CHRNA1 RPS25 EIF3F RUBCNL NEDD9 CNIH1 LSM1 TRIP13 PDIA6 DAD1 TAC1 TLR4 GPN1 KDM5D PFDN5 ODC1 PPIH

Decreased expression (250):
AZGP1, ADIRF, PTK2, ENPP2, PROM1, CLU, S100A9, SPON2, DUSP5, S100A8, PLPP3, FXYD2, ID4, CAV1, PDZK1, ACSL1, PDZK1IP1, PGAM1, FGFR3, SERPINA1, KRT19, PLIN2, TNFSF10, NOTCH2NLA, CD40,
MMP9, MITF, MYRF, PTGER4, RHOB, TCN1, IDO1, RBPMS, SCGB1D2, TRIP6, CAV2, CXCL9, VCAM1, TGM2, IGFBP4, FASN, CEACAM6, AMOTL2, GATM, EFHD1, MGLL, POLG2, RND3, SKAP2, RBM47,
RCAN2, VCL, KLF6, TCTA, LTF, SCGB2A2, BIRC3, GAREM1, DNAJA3, IRF8, PPP1R3C, MCAM, SULT1C2, IL1RN, KAZN, THY1, CITED2, CD248, CLEC3B, LITAF, TIMP3, HIC2, COL14A1, PFKFB3, PTEN,
RNF19B, ANPEP, VEGFA, NR2F2, ATF3, RGS5, PLEK, AKR1C3, GRAMD4, G0S2, H2BC5, ORM1, PLAU, RAPSN, SERPINF1, ENPP1, ALDH1A2, UGCG, COL6A2, DPP4, NBPF10, CTBP2, FKBP1B, SOX9, BCL6,
KIAA0930, PLK2, KMO, LCN2, SETBP1, ANGPTL2, CD81, CAPG, FBLN1, VAMP1, H1-2, CYP26B1, CFB, ZBTB20, BRD4, SUPV3L1, KLF2, GAS6, TBC1D9, POLR2D, DAB2, LIMA1, CAVIN1, PLXNB2, SBF1,
ATP10D, LAMA5, EZR, RPS6KA5, GUCY1A1, COXFA4L2, ADAMTS1, PDGFRL, MFHAS1, P3H2, CYB5R3, DYNLL1, WASL, EIF3B, CSTA, DAPK1, TJP2, PLPP1, LPCAT1, STS, H2AC6, HSPB8, SLC39A14, ARMCX3, AGTR1,
ABCA2, TCF7L2, TRIM29, IVNS1ABP, FGL2, BHMT2, EMP3, MLPH, DKFZP586I1420, ACKR3, CDC42BPB, CHKB, PI4KA, HMBOX1, TNFAIP2, HEATR1, CCL4, MBD1, NEO1, PIP, GPRC5C, GNG12, IFI27, GUCY1B1, TOX3,
BASP1, CYB5A, NLRP2, CSF2RB, PKD2, CXCL6, ZNF586, SMURF2, RCBTB2, IL6R, SPRY1, F3, CXCL1, WSB1, RUNX3, ARHGAP29, HSD11B1, SMC1A, KRT17, ACTN1, RTN4, CBX7, TRIB2, FSTL1, HIRA,
GSDMB, AKR1C2, SIX2, ADGRG6, DAAM2, KANK2, VARS1, STX3, APOL1, GLA, PDGFRB, PRR5, DIXDC1, GZMB, COBLL1, BCL2L1, ISYNA1, S100P, REC8, KLC2, PIGG, RAP1GAP2, CCNA2, MET, CCNG2,
ANXA4, ZKSCAN1, TSPAN12, TCAF1, CXCL8, CXCL13, SASH1, PKM, PXDC1, CHRDL1, PIAS1, ALDH4A1, ZDHHC6, FRY, PGGHG, SCARA3, COL15A1, PLEKHA5, TACSTD2, CEP15, BICC1, GRB7, ISLR, CUX1, IGF2R

Gene set: TRIM69
tripartite motif containing 69. This gene encodes a member of the RING-B-box-coiled-coil (RBCC) family and encodes a protein with an N-terminal RING finger motif, a PRY domain and a C-terminal SPRY domain. The mouse ortholog of this gene is specifically expressed in germ cells at the round spermatid stages during spermatogenesis and, when overexpressed, induces apoptosis. Alternatively spliced transcript variants encoding distinct isoforms have been described. [provided by RefSeq, Jul 2008] (NCBI Entrez Gene Database, 140691)
Link: https://ncbi.nlm.nih.gov/gene/140691
